# Oocytes Obtained Vitro Culture GSE68150 1

Organism: Mus musculus
Source: Enrichr library RNAseq Automatic GEO Signatures Mouse
Set type: genes differentially expressed between conditions of a GEO RNA-seq study

Up-regulated or higher (250):
Pcnx2, Uhrf1, Hsp90ab1, Hspa4l, Pkd2, Lman2l, Cntd1, Gnl3l, Zp3r, Pglyrp2, Lrriq1, Styk1, AW554918, Pole, Edc4, Fitm2, Dnah10, Cyp4f39, Ift80, Ddb1, Ugdh, Cpb1, Kdr, Aplp2, Cxcr3,
Sult4a1, Rangap1, Vcl, Nlrp9b, Sh2d4b, Stat5a, Ganab, Jak1, Sh3bp4, Stk10, Gm18757, Spcs3, Caprin2, Hdlbp, Npas2, Polr1a, Rab11b, Nedd4, Heatr5b, Trp53bp1, Gbp7, Adam8, Rrp12, Enpp2, Gng4,
Tubg2, Mrc1, Or8b9, Trim71, Plxdc2, Spocd1, Stim2, Pcsk6, Fbxo38, Fanci, Aldh7a1, Espl1, Larp4b, Hacd3, Psap, Uspl1, Dnajb1, Map3k5, Cdk5rap2, Steap4, Chtf18, Kdm2b, Nwd1, Slc12a7, Pnma8a,
Xpnpep3, Pik3r4, Zfp473, Slc25a30, Rnf24, Heatr6, Bbs2, Aass, Sec24c, Ift122, Ifnar1, Rgs19, Vdac1, Kit, Cby2, Zfp980, Vmn1r139, Tuba3b, Ogdh, Gm16042, Cog5, Vmn2r25, Ints2, Cdh17, Rbm5,
Abcd3, Cd84, A4galt, Spmap2l, Brca1, Washc5, C1qb, BC021891, Dnmt1, Alg11, Lonrf3, Trpc5os, Polr1b, Zfp397, Sec16b, Dhtkd1, Lars1, Lpar1, Nlrp14, Ncapd3, Top3a, Cpsf1, Nup133, Rab3gap1, Shc2,
Mtr, Gm14654, Coro1c, Plek, Hspa2, Gcc2, Bmp15, Cltc, Tax1bp3, Hspa8, Chst9, Cd69, Parp1, Nlrp5, Prkcb, Plod1, Nlrp2, Acsl1, GM13225, Atp6ap1, Haus5, Ldlrad3, Stbd1, Haus8, Slc16a12,
Bub1b, Slc2a9, Ago2, Suox, Cd7, Myh10, Ctnnal1, Matr3, Plxnb2, Rrn3, Fam120b, Bmx, Bbs9, Eif4enif1, Cdc14b, Vps11, Snx22, Pak5, Itgb4, Ppp4r1, Pkm, Mthfd1, Chst15, Elp1, Gm18186,
Dnah11, Zfp408, Gtf3c1, Prkcd, Tpp2, Srp68, Glis3, Lrrc17, Ednrb, Zfp998, Col6a6, Cntn3, Tle6, Ect2, Hspa5, Pigh, Hyou1, Nrcam, Gab1, Tek, Copa, Baz2b, Wdr11, Itgb3, Ppp2r5a,
Sumf1, Serpinc1, Kntc1, Ccdc3, Ddx60, 2310003L06Rik, Cspp1, C130074G19Rik, Lamb1, Hc, Cenpf, AC149090.1, Syne3, Akap12, Rabgap1, Cd1d1, Snx19, Ece1, Ttll7, Tdrd9, Sp110-ps2, Gm15459, Kdm1b, Ap1b1, Ankmy1,
Grb7, Uchl4, Cyfip1, Cep41, L2hgdh, Gm15443, Pkd1l3, Spopfm3, Ctbs, Adgrl2, Gdi1, Sf3b3, Lratd1, Qsox1, Twnk, Slamf1, Cflar, Tdrd1, Cdo1, Dnah7a, Svopl, Pla2r1, Arhgef37, Mthfd1l, Atxn7l1

Down-regulated or lower (250):
2310061I04Rik Abhd13 Acer3 Actb Akr1b8 Akr7a5 Akt1s1 Ammecr1 Ap1g1 Apex1 Arf3 Arl4a Asxl1 Atf1 Atg16l1 Atxn7l3b Aven Axin1 Bet1 Bod1 C130073F10Rik Calm2 Camsap3 Ccdc92 Ccnd2
Ccndbp1 Ccni Ccnl1 Ccnl2 Cdc50b Cdk9 Cdt1 Cenatac Cfl1 Chaf1a Chic2 Ckap4 Cnot12 Cox5a Csmd3 Csnk1a1 Ctu1 Dag1 Dcaf7 Ddx39a Derl1 Dipk2a Dkc1 Dnajc21 Dok4
Dusp16 Ehd4 Ei24 Emc8 Errfi1 Extl1 Fam193a Fam204a Fam220a Fance Fbxw8 Fdps Fkbp1a Foxo1 Gapdh Gars1 Gfus Gga3 GM10800 Gm19013 Gm21244 Gm29216 Gm9403 Gpatch3 Grem1
H13 H1f0 Haus7 Hddc3 Hexd Hif1a Hmga2 Hmgxb3 Hnrnpa2b1 Hnrnpu Hpf1 Hsd17b1 Hsd3b1 Htr5b Iffo1 Il17ra Ilrun Inha Inhba Inhbb Irf2bp2 Itgav Jagn1 Kbtbd6 Kbtbd7
Kctd6 Kdm6b Klhl21 Krt79 Kyat3 Ldha Letm1 Lmbrd2 Lmo1 Lrp10 Lrrc47 Lrrc59 Lrrc8d Lrrfip2 Lurap1l Malsu1 Map2k6 Mapk14 Mat2a Mcat Mcph1 Med14 Mettl9 Mff Mknk2
Mkrn1 Mrpl3 Msmo1 mt-Co1 mt-Co3 mt-Nd2 mt-Nd4 mt-Nd5 mt-Nd6 Mtmr14 Mxd4 Naa30 Nap1l5 Ndfip2 Nectin3 Npc1 Npm1 Nsun5 Nup50 Obox5 Oog1 Oosp3 Otud5 Pak2 Pakap
Parp12 Pcbp1 Pcbp2 Pdcd5 Pdcd5-ps Pdcd7 Picalm Plagl2 Pogz Polr3k Ppm1g Ppp2r5b Pramel25 Prickle1 Psmd11 Rab10 Rab22a Raf1 Rap1a Rbm25 Rbm3 Rbm33 Rbm38 Retreg2 Rfx5
Rhof Rln3 Rnf187 Rps2 Rragc Rras2 Samd4b Sart1 Scd1 Sec14l1 Sema3a Sephs2 Sfpq Sh2b3 Sh3bp1 Shroom3 Shtn1 Siah2 Slc16a1 Smarca5 Smoc1 Socs7 Spg21 Srrm1 Srsf2
Stard4 Sult5a1 Suz12 Sycp3 Taf6l Tamm41 Tapt1 Tbc1d10b Tbc1d13 Tceal8 Tcerg1 Tcf4 Tent5b Thap12 Thra Tle4 Tm9sf2 Tmem127 Tmem259 Tmem70 Tril Trim27 Trim28 Trir Trnau1ap
Trp53rka Trpc1 Trpc4ap Tuba3a Tubal3 Ube2d2a Unc50 Uqcrfs1 Usf2 Vrtn Ythdf3 Ywhab Zar1 Zbed3 Zbtb10 Zbtb33 Zbtb7c Zc3h12c Zc3h14 Zcchc10 Zcchc3 Zfp568 Zfp740 Zscan5b Zxdc

Study: GSE68150
